Organism: Homo sapiens
Source: Enrichr library MCF7 Perturbations from GEO
Set type: genes differentially expressed in MCF7 cells after a perturbation
Resource: http://www.ncbi.nlm.nih.gov/geo/

Up-regulated or higher (390):
SDCBP, STMN3, TSPAN13, SH3BGRL3, KCTD13, RNPS1, DIABLO, NIP7, IFNGR2, PDCD10, MYL12B, CSTB, TRIB2, LYSMD2, CNBP, IER3, HNRNPAB, UGDH, IDI1, THOC3, ITGB6, PTGES3, GTF2H2, FHL2, HIF1A,
RPL26, TRA2B, KARS1, GPRC5A, SERTAD1, MLF2, TNFRSF21, MAFF, KRT81, GDI1, SNRPF, ADRM1, NAA60, JAGN1, ERRFI1, ISG20, NOL11, DUSP5, SPATA24, UBR7, ATF4, SDC4, ABCC3, RPS26, HSPE1,
DNAJA1, MRGBP, MAL2, BAG3, ARCN1, MYL12A, TOP1, DHCR24, PHLDA1, ARF4, ARL6IP1, PCBP1, PTP4A1, NRAS, HNRNPK, RASD1, PRICKLE2, R3HDM4, WDR47, RDX, GNPNAT1, EIF3B, SLC25A39, SEC16A, SH3BP5,
CACNG4, HMGB1, MSMO1, CEBPB, TRMT112, LXN, SEC61B, TLNRD1, YTHDF1, PITPNB, BZW1, PFKP, PPP4C, PTMAP5, PEA15, MARCKSL1, GOLPH3, SLC12A2, LSR, LUZP6, NME7, YWHAZ, MYADM, RAP1B, NIFK,
KLF10, HNRNPF, RNF114, DYNLT3, RAB22A, KRT80, PTRH2, RPF2, PNPT1, INSIG1, ARPC5L, AKT1, PKM, MYH9, NME1, HSP90AB1, MAP2K3, JUP, WDR45B, SLC10A3, SYTL2, MGRN1, SNRPB, BLOC1S2, GCSHP5,
EPHA2, SFN, AREG, BUB3, TNFRSF12A, EIF4A1, STAU1, SHISA2, CCT5, LOC100507507, BASP1, CHSY1, SEMA3C, METRNL, GEM, ACTB, PPIF, FERMT2, LRRC8A, JPT1, RCC2, CRABP2, AMD1, TEX2, PRMT6,
UBE2C, SUCO, ETF1, CSRP1, MAT2A, DNMBP, NOLC1, SLC25A32, CLU, SEMA4C, TUBB, RRS1, CAP1, LONRF2, IRX3, NAB2, PRDX1, TUFT1, MAP1LC3B, RGS19, SF3B4, MRPL49, CSNK2B, HMGN1, YWHAG,
MYO1B, ZFP36L2, TAF7, SRXN1, ABCC1, JUNB, EIF2D, CTPS1, ARPP19, SOX9, CDH1, ZSWIM6, MAP3K1, LDHA, PFN2, SEPHS2, EID1, IFRD1, NPM1, PFDN2, ISG15, MCL1, SQLE, DSCR8, KIAA1191,
SACK1H, NPTN, PMEPA1, PRKAR1A, NOP16, SRSF7, UBE2N, BAZ1A, EIF1, LOC100509764, BZW2, CYCS, ANXA2, HOMER1, HSPA5, TAX1BP3, LASP1, EEF1A2, VCL, MAPK6, IER2, CCT2, RAC1, S100A11, DYNLL1,
CCNH, EGR1, SRM, TXNDC5, NXT1, RPL7L1, PPP2CB, AHSA1, SLC7A5, PALLD, EMB, SLC25A3, MIR21, GCH1, MIR4435-2HG, TERF2IP, ISOC1, ZNF410, EGR3, PHF5A, NUCLEOLIN, IER5, S100A10, PIP4K2C, SERINC5,
ZNF706, CXXC5, SEM1, ACTN4, SRSF2, KRT19, PTBP1, ADO, TOMM20, RAB10, TCERG1, ID1, ACTR3, SELENOS, DNAJB1, GAR1, JUND, WDR1, HNRNPA0, H2BC12L, RAN, EIF4H, NOC3L, ARPC3, VMP1,
TUBB4B, SNHG1, EDN1, ABCE1, ZNF593, GNA13, SMIM15, F2RL1, KPNB1, NAA20, MED13, DDX21, MIR22HG, SET, DKK1, MRPL32, AZIN1, CMC2, AQP3, SLC1A5, SLC4A2, ATP1B1, DUS1L, SYAP1, EEIG1,
TUBB3, PSMD12, CORO1C, PIM3, CAPN8, TOMM5, GADD45A, TUBB6, PTP4A2, HK1, CAPNS1, RAB31, SEH1L, IGF1R, ZYX, EZR, HMGCR, PEBP1, ARHGAP17, CDK2AP1, PLOD3, RAB6C, GEMIN5, LOC100288985, SRP19,
IER5L, GPR87, PEDS1-UBE2V1, CBX4, KRT8, PABPC4, PXN, DUSP4, LPCAT1, SPATA2L, PHLDA2, HSPH1, NOP2, AP3S1, XPOT, FLNA, PEDS1, CCT6A, NAT10, UBE2S, NCBP2, TM4SF1, G6PD, CKS2, MRFAP1,
NMD3, ARF6, NOP58, H1-0, HPCAL1, JARID2, ARHGAP12, C1QBP, ENC1, DKC1, PPM1G, RBMS1, PPP1R15B, TSPYL5, PFN1, PTMA, ENOPH1, S100A16, ACTN1, CERS2, H1-2, MRPL3, RPS6KB1, ACTG1, H3-3B,
ZFP36, PLK2, DHCR7, DHX33, ATP5MG, ODC1, CCND1, MREG, CFL1, RND3, MAPRE1, RTN4, OXTR, RBM38, RAD23B

Down-regulated or lower (210):
ABCA5, ACADVL, ACTMAP, AGR2, AMIGO2, ANKRD36B, ANP32B, AP1G2, ARMCX1, ATOSA, ATOX1, ATP5F1E, ATP6V0D1, B2M, BCAS2, BCAS3, BLVRB, BPTF, BRD8, C6orf141, CD24, CD63, CDK5RAP3, CHCHD2, CMBL,
COX6C, COX7A2, COX7C, COXFA4, CREB3L4, CST3, CTSA, CTSD, CUTA, DAD1, DCAF6, DDX39B, DHX40, EEF1G, EIF3L, EOLA1, EOLA2, EPB41L4A-AS1, ERBB3, ERP29, EVL, FAM217B, FIS1, FTH1, FTL,
FTX, FXYD3, GABARAP, GDPD3, GLA, GRN, GSE1, GSTM3, GTF2IP1, H2AC19, H2AZ1, H2BC8, H3P6, HACD3, HBP1, HILPDA, HINT1, HMGB2, HMGN2, HSPA8, HSPB1, ITM2B, KLHDC2, LLGL2, LOC100272216,
LOC399491, LSM3, MALAT1, MCCC1, MDH2, MLPH, MRPL33, MRPL53, MT-ATP6, MT-CO1, MT-CO2, MT-CO3, MT-ND2, MT-ND3, MT-ND4, MUC1, MYL6, NDUFA13, NDUFAB1, NDUFB11, NDUFB5, NDUFB9, NHP2, NME1-NME2, NRIP1,
PAN3, PARK7, PGAM1, PIGP, PILRB, PKD1P1, PLK1, PMS2P9, PNRC1, PPM1D, PPT1, PRDX4, PRR11, PRR13, PRR15L, PSMA7, PSME1, PSME2, PTPRF, PTPRO, RGL2, RNASEK, RPA3, RPL10A, RPL11,
RPL12, RPL13A, RPL13AP6, RPL21, RPL23A, RPL27, RPL30, RPL31, RPL32, RPL34, RPL35, RPL36A, RPL37A, RPL39, RPL41, RPL6, RPL9, RPLP0, RPLP0P6, RPN2, RPS12, RPS13, RPS14P3, RPS15, RPS16,
RPS20, RPS21, RPS23, RPS25, RPS27, RPS27A, RPS29, RPS3, RPS3A, RPS4X, RPS5, RRM1, S100P, SAPCD2, SCUBE2, SERPINA3, SGCG, SH3BGRL, SLC19A2, SLC2A10, SLC35E2B, SLC38A2, SNHG19, SNRPD2, SPINT2,
SSR4, ST6GALNAC2, SULT1A4, SURF1, TALDO1, TCF25, TFF3, TIMMDC1, TIMP1, TMBIM4, TMBIM6, TMEM106C, TMEM205, TMSB10, TMSB4X, TOMM7, TPBG, TPT1, TPX2, TSTD1, TUBA1A, TXNIP, UBA52, UBB, UBC,
UFC1, UQCRH, VAMP8, WASH3P, WASHC2C, WWP1, XBP1, YPEL3, ZNF217, ZNF367

Gene set: heregulin GSE57547 mcf7:187
Study: GSE57547
